BRD-K74305673_-666_SKB_24.0_h_10.0_um
Homo sapiens, Harmonizome dataset LINCS L1000 CMAP Signatures of Differentially Expressed Genes for Small Molecules

Set type: small molecule perturbation
Association: gene-small molecule associations by differential expression of gene following small molecule perturbation
Measurement: gene expression by L1000 assay

Increased expression (80):
- 1060P11.3
- AHSP (alpha hemoglobin stabilizing protein)
- ALAS2 (5'-aminolevulinate synthase 2)
- APOBEC3B (apolipoprotein B mRNA editing enzyme catalytic subunit 3B)
- AREG (amphiregulin)
- ATP1B1 (ATPase Na+/K+ transporting subunit beta 1)
- BHLHE40 (basic helix-loop-helix family member e40)
- BPGM (bisphosphoglycerate mutase)
- CAPG (capping actin protein, gelsolin like)
- CBLB (Cbl proto-oncogene B)
- CCL20 (C-C motif chemokine ligand 20)
- CCND2 (cyclin D2)
- CD24 (CD24 molecule)
- CDH1 (cadherin 1)
- CORO1A (coronin 1A)
- CRABP2 (cellular retinoic acid binding protein 2)
- DACH1 (dachshund family transcription factor 1)
- DDIT3 (DNA damage inducible transcript 3)
- DNAJB9 (DnaJ heat shock protein family (Hsp40) member B9)
- DPYD (dihydropyrimidine dehydrogenase)
- DUOX2 (dual oxidase 2)
- EPHX1 (epoxide hydrolase 1)
- EREG (epiregulin)
- EXPH5 (exophilin 5)
- GABRP (gamma-aminobutyric acid type A receptor subunit pi)
- GALNT3 (polypeptide N-acetylgalactosaminyltransferase 3)
- GATAD1 (GATA zinc finger domain containing 1)
- GATM (glycine amidinotransferase)
- GCLC (glutamate-cysteine ligase catalytic subunit)
- GPR183 (G protein-coupled receptor 183)
- GSE1 (Gse1 coiled-coil protein)
- H1-0 (H1.0 linker histone)
- HBD (hemoglobin subunit delta)
- HERPUD1 (homocysteine inducible ER protein with ubiquitin like domain 1)
- HMGB2 (high mobility group box 2)
- HMOX1 (heme oxygenase 1)
- IER5 (immediate early response 5)
- IGHD (immunoglobulin heavy constant delta)
- IGHM (immunoglobulin heavy constant mu)
- IGKC (immunoglobulin kappa constant)
- IGKV4-1 (immunoglobulin kappa variable 4-1)
- KCTD12 (potassium channel tetramerization domain containing 12)
- KLK10 (kallikrein related peptidase 10)
- KRT23 (keratin 23)
- LAMP3 (lysosome associated membrane protein 3)
- LCN2 (lipocalin 2)
- MKRN1 (makorin ring finger protein 1)
- MMP9 (matrix metallopeptidase 9)
- MPZL2 (myelin protein zero like 2)
- MSMO1 (methylsterol monooxygenase 1)
- NFKB2 (nuclear factor kappa B subunit 2)
- NIBAN1 (niban apoptosis regulator 1)
- NR1D2 (nuclear receptor subfamily 1 group D member 2)
- PDZK1IP1 (PDZK1 interacting protein 1)
- PEG10 (paternally expressed 10)
- PEG3 (paternally expressed 3)
- PELI1 (pellino E3 ubiquitin protein ligase 1)
- PLBD1 (phospholipase B domain containing 1)
- PRKCI (protein kinase C iota)
- PTN (pleiotrophin)
- RAB33A (RAB33A, member RAS oncogene family)
- RALA (RAS like proto-oncogene A)
- RBBP8 (RB binding protein 8, endonuclease)
- RFC2 (replication factor C subunit 2)
- RGS5 (regulator of G protein signaling 5)
- SERINC5 (serine incorporator 5)
- SPARCL1 (SPARC like 1)
- TBC1D9 (TBC1 domain family member 9)
- TBC1D9B (TBC1 domain family member 9B)
- TGFA (transforming growth factor alpha)
- TMT1A (thiol methyltransferase 1A)
- TNFAIP3 (TNF alpha induced protein 3)
- TSC22D3 (TSC22 domain family member 3)
- USP3 (ubiquitin specific peptidase 3)
- VEGFA (vascular endothelial growth factor A)
- XIST (X inactive specific transcript)
- YEATS4 (YEATS domain containing 4)
- ZFAND5 (zinc finger AN1-type containing 5)
- ZNF148 (zinc finger protein 148)
- ZNF331 (zinc finger protein 331)

Decreased expression (103):
DAG1 PIGT ACOT7 STAT1 ODC1 MSRB2 SRPX PRSS23 LOXL1 LOX SEPTIN11 PRAF2 RAB13 SERPINE1 TMEM47 VOPP1 HSPG2 FBN1 UCHL1 SPOCK1 SELENOW DYNLT3 ECHS1 POLR2L LANCL1
GAS1 CCN1 ALCAM ITPRID2 FPGS CPS1 GNAI2 TPM1 ZCCHC24 MRPS16 G3BP1 TRAM2 AP1S2 ANXA6 BASP1 DYNC1H1 NT5DC2 SLC1A1 PLA2G2A NUTF2 TPP1 CCND1 NPY1R HSPA8 CXCL12
GPI ACTA2 PLCB4 MNAT1 EFEMP1 PRDX4 CCN2 S100A13 KRT18 MPDZ ECI2 FOLR1 TUBB6 MYL9 ANXA2P2 TPM2 GAA RPS4Y1 GALNT2 THBS1 SLIRP LAMP1 AKT1 UAP1 CMAHP
IFI6 LUM FEZ2 SERPINE2 IGFBP2 FLNA TAGLN MN1 ITGBL1 MRPL12 MAP1A COMP ITGB5 TACC1 MAP7 GRN GSTM3 TFPI PFKP NNMT SNF8 BACE2 KIF2C HEG1 VCAN
LGALS3BP EPB41L2 NME1
